BRD-K12017137
Homo sapiens, Harmonizome dataset LINCS L1000 CMAP Chemical Perturbation Consensus Signatures

Set type: small molecule perturbation
Association: gene-small molecule associations by differential expression of gene following small molecule perturbation
Measurement: gene expression by L1000 assay

Increased expression (76):
SMAD3, CETN1, P4HA2, AXIN1, ZDHHC6, RFX5, SEL1L3, ATXN8OS, CADM3-AS1, FASTKD5, STAT3, SLC5A7, LMO2, NKAPD1, HOXC11, SLC13A3, RGSL1, RAB21, HEXIM1, ACOX3, UBP1, TSPO, TUBA1B, PDYN, MCUB,
OR12D3, CEACAM4, PPP1R16B, MAP3K3, CUBN, CHRM4, MT2A, PPP2R3A, MC4R, IFNA21, NFRKB, MPP3, CA12, MAS1, GSPT2, LUZP4, DNAJC22, BTG2, CMPK1, SLC39A2, BMX, PDHA1, INPP5A, GDF5, KRT76,
RNF24, ARHGEF38, USP4, RRP1B, HOXC5, KIR2DS4, ADAM5, BRCA1, SLC22A6, PAK3, TMEM45A, SLC22A2, ADAM20, DNAJA4, PCDHGA9, FBXO46, HTR1D, PLIN2, BUB1, MED31, HNF1B, MT4, MSN, OR1F1, MS4A5,
DUS2

Decreased expression (63):
TARBP1 PAN2 ADH1C PLPP1 YJU2B SCRN1 IL5 SYNGR3 TMEM100 LTBP4 FXYD1 OSBPL1A BAAT NSUN6 DPM3 AKR1C4 CLEC10A MAGEB1 MYH3 SPRYD7 EPB41L2 TOX3 UGT2B4 ADH1B NFKB2
TIPRL RTEL1 SULT2A1 IFNAR1 PPT2 RNF125 CSAD KLHL27 ADAM2 F13B CORO1A DGKE CCNL2 MATN4 PROC FBLN2 RAB40AL CPPED1 R3HDM2 CDO1 CA3 ARHGAP21 MBL1P CD101 ATXN2L
IL2RG FABP2 SIGLEC1 SFRP5 CASS4 HSD17B3 ETV2 MAP2K5 ABHD2 TNNC1 PPFIBP1 F10 TM7SF3
